# Neomycin-56 mg/kg in Corn Oil-Rat-Kidney-0.25d

Organism: Rattus norvegicus
Source: Enrichr library DrugMatrix
Set type: genes differentially expressed in rat or human cells and tissues after a compound
Resource: https://ntp.niehs.nih.gov/drugmatrix/

Up-regulated or higher (344):
Tmem256, Tyrobp, Rps17, Prodh2, Ankrd37, Nlrp6, Haus7, Ube2b, Nit2, Mrps12, Lage3, Eps8, Gldc, Fkbp5, Fbxo9, Glyatl2, Scoc, Ndufs7, Ndufb10, Usp2, Slc3a2, Pck1, Bri3, Guk1, Acsl4,
Zfp746, Trappc5, Mmp11, Btf3, Atp5pb, Hnmt, RGD1563521, Lamtor4, Mtarc2, Ncbp1, Selenbp1, Xylb, Nubp1, Rpl18, Pklr, Dpp7, Thap4, Psmd4, Cops9, Rtl8a, Ppp1cc, Tmlhe, Fbl, Pef1, Hspa8,
Cox7a2l, Vps29, Haao, Rps15, Maf, Iah1, Cops4, Slc25a45, Atp5f1d, Araf, Aldh16a1, Tsc22d1, Cdk1, Hsd11b2, Tff3, Rps20, Bsg, Chkb, Mpst, Calb1, Mrpl43, Coa4, Ak4, Vps25, Hikeshi,
Uso1, Jagn1, Grhpr, Ldha, Cope, Utp3, Pccb, Slc7a7, Prdx1, Smad4, Eif4a1, Cyb5b, Mrps31, Ctss, Aqp7, C1qa, Tns1, Cox7b, Ibsp, Il33, Ndufb8, Dao, Ephx1, Dnpep, Pdzk1ip1,
Pbld1, Slc4a4, Tmem14c, Golga7, Slc37a4, Ces1c, Prpsap2, Amacr, Atp6ap2, Samm50, RGD1561181, Raly, Pabir1, Gchfr, Slc7a12, Lrpprc, Slc3a1, C1qb, Prdx2, Gstm1, Gsta3, Ssna1, Farsb, Plau, Hspa5, Prss8,
Galnt11, Sft2d1, Gadd45a, Hcfc1r1, Tmem39b, Mpc1, Csad, Sccpdh, Sod1, Hspbap1, Espn, Lrp2, Rack1, Mrps33, Bckdk, Ywhah, Trappc6a, Copb2, Dnajc3, Septin4, Mrps23, Dio1, Mrpl17, Use1, Sert1,
Cth, Tmem50a, Tsc22d3, Khk, Cstb, Cubn, Pfdn5, Aspg, Hexa, C1qc, Manf, LOC686139, Lamp1, Herpud1, Sub1, Eif3g, Plpp2, Degs1, Grpel1, Cops6, Gnmt, Mgmt, PTHR1, Acaa2, Cideb,
Id1, Psme1, Odc1, Hopx, Ca2, Ndufb5, Psma6, Psmc5, Klk1b3, Wdr12, Folr1, Lamtor1, Ndufaf3, Txndc15, Cyp4a8, Gda, Ahcy, Lrpap1, Rab11b, Cd63, Cdc42, Psma4, Rab11a, Luc7l2, Mrps16,
Rpl6, Cpt1a, Crym, Mcee, Ephx2, Cpq, Nit1, Higd2a, Hsd17b1, C1qbp, Hoga1, Timm13, Cela1, Psmb3, Mrps7, Msrb1, Psmd12, Inmt, Atp6v1f, Gatm, Ugdh, Tmbim6, Clns1a, Atp5mc3, Ctsh,
Gclm, Zfand6, Pyroxd2, Tmem205, Ppp1ca, Gars1, Dpys, Ppfia4, Psma1, Tbca, Thnsl2, Ppp3ca, Calml4, Rps10, Rin2, Cox5a, Timm8a1, Urod, Gstt3, Isoc2b, Tmem50b, Fcgrt, Tubb4b, Lamtor2, Cib1,
Psmd13, Rheb, Npc2, Crem, Slc25a3, Pgam1, Banf1, Spp2, Gprc5c, Mrps18b, Kansl2, Tarbp2, Psmb7, Bcas2, Taldo1, Rbbp7, Dynll1, Smad5, C5h1orf210, Nat8f3, Gadd45gip1, Cltrn, Psmc1, Apoe, Psme2,
Alad, Proc, Swi5, Rpl29, Rab3ip, Rhoc, Sdf2l1, Mrpl53, Klc4, Ttc1, G0s2, Pip4k2c, Acsm2, Gstt1, Per1, Selenof, Mrps25, Rps3a, Cpeb4, Hadh, Arpc1a, Ak3, Atp6v0b, Mrpl28, Atp1b1,
Slc17a5, Dohh, Tsc22d4, Atp6v1h, Acta2, Brd2, Immt, Kmt2b, Kcnt1, Tuba1b, Tmem252, Mif, Ovca2, Adi1, Rpl39, Fmo1, Mgll, Apeh, Ccs, Nme2, Dcxr, Cisd3, Snx3, Rnf181, Krt7,
Dusp11, Psmd3, Oplah, Trir, Atp5f1a, Scp2, Nherf1, Tst, Hacl1, Ndufb7, Agxt2, Gal, Cfl1, Nipsnap1, Gc, Eif2b4, Kgd4, Bdh2

Down-regulated or lower (256):
Aadat, Abhd8, Abi1, Acadm, Acss2, Acy1, Acyp1, Adhfe1, Adora3, Adss2, Auh, Aifm1, Akap17a, Akr1a1, Akr1b1, Akr7a3, Aldh6a1, Amfr, Anapc5, Ankmy2, Ankrd13c, Anpep, Anxa1, Apcs, Apoo,
Arl2bp, Arl8b, Asic3, Atp13a1, Atp5f1c, Atp5po, Baat, Bckdhb, Bend5, Bex3, Bnip3l, Brk1, Brox, Btbd1, Bzw1, C13h1orf116, C17h6orf62-ps1, Calm3, Canx, Ccdc47, Ccl2, Cdh1, Cdipt, Ceacam9, Chpt1,
Clp1, Clpx, Cltc, Cmpk1, Cnn3, Coa5, Col4a5, Cox14, Cp, Cul3, Cwc27, Cx3cl1, Cxcl12, Cxcl16, Cycs, Cyp2e1, Dcn, Dlat, Dpp4, Dstn, Dusp7, Ece1, Eci3, Eef1b2, Eif4g2,
Eif5b-ps1, Epcam, Ermp1, Esd, Etfb, Exosc4, Fahd2a, Fbxw5, Fth1, Fxyd2, Gabarap, Galm, Gclc, Ggh, Ghdc, Gk, Glb1, Glod5, Glul, Gpx3, Gucy1b2, Gusb, Hdip1, Hmga2, Hmgb1,
Hmgn1, Hnrnpk, Hnrnpm, Hsbp1, Id2, Id3, Idh3g, Igfbp3, Igfbp5, Inhbe, Irf2bpl, Itgb1, Jun, Kank1, Katnbl1, Kdelr2, Kiaa1191, Kmt2c, Krcc1, Lactb2, Ldhal1, Lmbrd1, LOC302085, Lsm14a, Lyplal1,
Manba, Map2k1, Map4k3, Mesd, Mmp9, Mpp1, Mrfap1, Mrpl15, Mrps5, Mterf4, Mxd4, Myh9, Ndrg1, Ndufa3, Ndufa5, Ndufb11, Nedd4, Nid2, Ninj1, Nnt, Notch2, Nptxr, Nudt4, Nudt7, Osbpl9,
Osgin1, Pah, Palm2akap2, Pcbp1, Pcca, Pecr, Perp, Pgap6, Phb2, Plekhb2, Pon2, Pop5, Popdc2, Ppa1, Ppfibp1, Ppp1r1a, Ppp2cb, Psat1, Psma2, Psmd2, Ptcd3, Ptpa, Pttg1ip, Puf60, Rab11fip3,
Rab17, Rab29, Rbbp6, Rbm8a, Rbpms2, Retsat, Rfk, Rnf10, Rnpc3, Rnpep, Rpl12, Rpl23, Rps19, Rps8, Rpsa, Rreb1, S100a1, S100a4, Sdcbp, Sdhb, Sdhd, Sec11a, Septin9, Serpini2, Shmt2,
Skap2, Slc16a1, Slc19a1, Slc22a1, Slc25a30, Slc25a4, Slc38a2, Slco1a8, Smtnl2, Sod2, Sorbs1, Sostdc1, Sparc, Spp1, Sptbn1, Sptlc1, Srsf3, Sult1c2a, Sumo3, Sypl1, Tacr1, Tceal9, Tcp1, Tgm2, Tgoln2,
Thada, Timm21, Tln2, Tm9sf2, Tmed7, Tmem183a, Tollip, Tpcn1, Tprg1l, Trim35, Trnt1, Tsen34, Tspan3, Txn1, Txnip, Uba2, Ubl3, UGT1A6, Umod, Uqcrc2, Uqcrh, Vamp4, Vdac2, Vdac3, Vegfa,
Vkorc1, Vps51, Wdr13, Ybx3, Zc3h15-ps3, Zfp36l1
